Organism: Homo sapiens
Source: Enrichr library Sciplex Drug Perturbation Signatures 2025
Set type: genes differentially expressed after treatment with a drug or compound
Resource: https://jaspar.elixir.no/

Up-regulated or higher (499):
SLC2A3 YIPF5 DMXL1 UBR3 EXOG DYNC2I1 AFDN DCAF6 ESRRB SETD5 TSPAN14 CLN8 SLC7A1 RAB11FIP3 BRCA1 LMTK3 JPT1 AKAP8L RAC2 HIBCH NR6A1 STIM1 ZNF254 BLMH PAAF1
NRDC TCP1 FLOT2 EEA1 ZMIZ1 RBMX CLASP2 CALR MIS18BP1 RAB8B LRP5 SBNO1 SPRED2 GPATCH8 ATG5 ESYT2 GDNF SEC24D USP8 BLTP1 PNISR ZDHHC17 KARS1 FAM193A ZNF207
UBE2K PRP4K NAV1 ANXA2 ZNF83 SRPK2 GTF2IRD1 NCAPG KCTD13 ANP32A CAMK2G GFM2 NFX1 TRPM7 GALK2 RCSD1 CTNNA1 BRIP1 DIAPH1 ERO1B GON4L RBM33 OSBPL9 HERC3 NUP98
CTBP2 FANCL ACSS2 BTBD9 NDRG1 PRKAR2B TBC1D14 CHD4 SCMH1 DENND4C CDC37 OSBPL8 POLK ZFYVE28 KEL PXDN RAB10 MYH10 DCP2 GMPS USP32 TFPI POLE2 NPLOC4 AHCTF1
DIP2B CTCFL GALNT5 DLG1 KIDINS220 TXNDC9 NIPBL ZMYND8 HMGA1 SRSF11 SLC2A13 VPS13B SEPTIN6 DEPDC1B TACC1 NT5C2 KPNA4 COX7A2L TRAP1 LATS1 ZNF106 ATL2 FAM13A USP9X ITFG1
NEMF GALNT12 SESN2 SMARCC2 NFIA OLA1 ARHGAP6 SORCS1 IGF2BP3 LDLR MUSK BHLHE40 THRB DPY19L1 PIP4K2B DNAJC6 SAPCD2 CYTH3 LIMK1 CDK5RAP2 NEK7 VPS13C FBXO42 PRIM1 ZNF431
CAND1 SLC12A9 SSBP2 ASXL1 DNTTIP2 CDK19 ADGRV1 SORBS1 SELENOI LDAH GABPB1 WDFY3 KIF20B R3HDM2 PCNT UBE3D MBTD1 ALDH1A2 DOCK11 EIF4B MAP2K7 PPP4R3B EIF4E FGF13 SFMBT2
PIK3C2A ANK1 FTL SUMO1 KIF2C CNOT1 TBCE L2HGDH NAA11 LDHA TNRC18 VPS8 BCAT1 SEL1L3 CLEC16A AHDC1 PRKCB KATNBL1 PHF14 PI4KA PKP4 AIG1 DNA2 ITPKA WDR70
ST8SIA6 FXYD5 FAM133B WT1 LARP1 DLGAP5 SLC25A17 COASY DENND1B FAN1 RAB12 MAP3K4 SLC38A2 AMFR CTSC PLEKHA5 RANBP2 MTF2 ATM THOC1 USP34 ATP2B1 IL16 PDS5A ARHGAP5
CCT8 SGMS1 NKTR VEGFA SPATS2 EVI5 AGPAT3 PRPF38B GNAI3 CPSF4 PDPK1 RBFOX2 STK40 TCF12 NUCKS1 ZNF791 MAPK1 TOP2A BCL2L13 RCC2 DPF2 BSDC1 ALDOC ADAMTSL4 FADS2
ST6GAL1 TRIM27 RO60 ARFGEF1 PRKAR2A MICU1 ELF2 RESF1 CSMD1 ANKRD11 CAMKMT ARMC8 TUBB6 RBM20 SYNGAP1 HDLBP ATG7 MTR UPF3A GHITM LMBR1 STX3 PPP1R12B SLC35E1 RIOK3
NSD3 EPB41 MLXIP FUS ZBTB35 ARB2A PPARGC1B LTBP1 MMP12 ZNF496 MTHFD1L ARID3A DOCK2 ZNF644 KIAA1958 RNF149 LONP2 HCFC1 RAB6A MEF2C WDTC1 PLEKHA2 MAGI3 SPPL2A PDE4D
TAF15 GABRG3 PTPRA ZBTB20 SKA3 USP25 SENP7 HIP1 EPB41L2 SLC7A11 LRBA GLYR1 VDAC3 SLC25A21 HMGCS1 TP53BP1 DGLUCY DLG5 LGALS8 SYNJ1 SMAD3 VPS45 CHCHD3 DEK INTS9
NFATC2IP ATAD5 STXBP5 ATF6 WIPF2 KRIT1 XRCC6 CUX1 CYBRD1 TLK2 DENND1A HIRA TPST2 SLTM CCM2 TTL UBE3C CNOT10 MINK1 RB1CC1 PLIN3 GDA MSANTD2 NUDT3 ANKRD23
SASH1 AKAP9 DYNLRB1 HP1BP3 ADD1 CTNNBL1 ZNF398 IP6K1 PPIP5K2 FAM13B IGF2BP1 SLC25A33 SPG11 CDC14A GALNTL6 KMT2A TBL1X LSM14A NCOR1 MGME1 BIRC6 CEP350 AK1 ARHGAP21 RAPGEF2
SCFD1 SRSF4 SRPK1 CHIC2 KLHL18 PTRH2 SEC14L1 SREK1 VWA8 RBM41 NAA38 PTK2 DTWD2 ZNF789 GATAD2A GOLIM4 AFF1 BRD4 TEX15 CPT1A PILRA COG8 AOPEP RUNX1 ABL1
MAPK8 PUS7 TMEM117 NACA RPN1 TMEM165 EZH2 CLSPN ROBO2 DCTN4 SSH2 SMCHD1 SUCO CDC25C CLPX CHD9 SDHB HMOX2 PTPRB RAD21 AHI1 E2F6 CPQ NBAS ABL2
ACTG1 PHYKPL KANSL3 ARID1A SKA2 STX7 NUB1 SQSTM1 OTUD4 LEO1 RPL38 PCMT1 PA2G4 SMYD3 STAT5B APPBP2 MLLT10 AP2S1 DNAJC1 UBE2L3 IMPA1 KMT5B TANK ORAI2 PCSK6
CPED1 PHC2 TP63 USP22 ADGRL1 TTC17 SERPINA2 MFSD12 EHBP1 NIBAN1 ACER3 ZNF623 RNF168 CPAP RABGAP1L TMEM164 TBCK KDM5B PDCD6IP NUP107 HBG1 USP53 KSR1 LNPEP SCAI
MTERF1 FYN IMMP2L ASCC1 CHD1 DIDO1 NAMPT GTF2I PHF21A ATP1B3 MTDH CCT5 FBXW7 TRNAU1AP SREBF1 LEPROT RLF SLC19A1 CREB3L2 EIF3H POLA1 TAB2 STRBP UBAP2

Down-regulated or lower (498):
AHNAK, GNAS, HLCS, AFG2A, SENP5, ZXDC, TAOK1, TXN2, SCFD2, RNGTT, ATP5F1D, KAT6A, RHOA, TRIM56, CCDC14, STAT3, FBXL13, TIAM2, INTS6, NOL9, SLC25A3, PSPC1, RPL35, CRPPA, KNTC1,
CSE1L, CERS6, SUCLG1, RPS3, TFB2M, ZNF609, NME7, MAML2, EXOC6, MED13, PAPSS1, ANAPC16, PUM1, TMEM245, IMMP1L, QRICH1, AAK1, CNTNAP2, ASCC2, RAB27A, SLC6A6, SRRM2, XRCC5, MAP4K3, TXNIP,
TNRC6B, NDUFAB1, HEATR1, CENPP, RPS6KA5, VRK2, SACK1A, GNPDA1, MYO18A, ECPAS, NUP205, PPA1, PSMD12, FOXP1, YARS1, METTL16, ICA1, NUP210, CRLF3, CALU, YES1, PKIB, NCOA1, EPHB6, YARS2,
PTGES3, HSPA5, MYO3B, PCSK7, RPLP2, SLC39A6, USP3, TMEM41B, GULP1, TOP3A, PABPC1, WWOX, MORF4L1, NEK1, RPL18, RPL13A, STAG2, BRWD1, TTC28, SREBF2, NAT10, KDM2B, ANO6, FAF1, RHBDD2,
PRKRA, CDC16, DCHS2, BZW2, FXN, GAK, TFF1, DHX15, MFF, TIMP1, PPP2R5A, UBR4, POLR1B, UPF3B, CDT1, SLC25A1, PDIA6, EPC2, STAU1, EFTUD2, CSTPP1, OGDH, ABHD3, ALG13, WAPL,
RASSF1, VPS13D, SCD, PSMD7, MRPL13, PIAS1, RAB11FIP1, CHPT1, AP3B1, CAB39, TAOK3, TMEM135, TTC27, CDCP1, PIGU, PHGDH, TOR1AIP2, FN1, MAN1A2, PPP6C, TUBA1B, MACO1, CREBBP, PPIG, RPL23A,
GABPB2, RPLP1, MCU, BLM, JARID2, RPS6KB1, CBX1, PHACTR4, ANKIB1, FNBP1, ZRANB2, NUP214, SIL1, STYXL1, TMOD3, GMPR, TGFBR3, RPS16, GPAT4, GLRX3, GOT2, ERC1, TSLIG1, GAPDH, MED13L,
LYRM7, RSRC1, EXOSC7, RPL34, USO1, EIF2S2, MED28, VPS13A, CYSTM1, PSMD14, PPP2R5C, DHX9, TRIM28, PDIA4, UNC13D, ZC3HC1, FUBP1, AFG1L, RAN, ERCC1, SCN9A, EPAS1, MTOR, MIA3, SMOC2,
RTN3, PHKB, RPL12, CTCF, MCM6, POM121, NCKAP1, NMU, RHAG, FAF2, SF3A3, RPL7A, MAP3K7, PARVB, CCDC91, DSTYK, TIMM17A, CLASRP, URB1, QPCTL, HSDL2, TNPO2, PAICS, HIPK2, HS2ST1,
BCOR, MBNL1, EEF1D, SEH1L, KIAA0232, RPS8, SAMSN1, PHC3, LIN28B, HSPB1, CDC5L, PLCL1, RNASE3, ZFPM2, RAD18, EIF2AK3, MFN1, ZFR, DNMT1, ROCK2, DLGAP3, CCDC47, FHIT, HBA1, CLTC,
ATP2A2, TMEM209, SATB2, NEB, FER, ARL15, TMOD1, ANK3, SLC38A10, SRP72, ERI1, CLIP1, ZNF562, APTX, SPATS2L, RSL1D1, USP45, HSD17B4, USP48, TLN1, NDUFV1, ANP32B, ADAM10, PIP5K1B, SMARCA4,
PGRMC2, DMD, CRKL, YWHAB, MRPS18B, ZC3H3, SMURF1, SOX6, NSMCE2, ZHX3, LTBP4, AKR1C1, RASA2, CDCA2, FRYL, SEMA3A, ARHGAP24, RBBP7, MYDGF, FUCA2, EIF5B, LPIN2, DMTF1, IGF2BP2, MAX,
KMT2C, SND1, NFE2, PIF1, EXOC5, TMEM184B, BPTF, ZMYM4, CLIC2, RSL24D1, DROSHA, GSK3B, TAC4, KDM6A, SLC25A2, MSI2, BSG, PRRC2C, CHORDC1, MARK3, GNGT1, HSP90AB1, MACF1, RCOR1, DBF4B,
ARHGEF7, C2CD3, CTSH, ABHD2, NOC2L, NIPSNAP2, NUDC, EYA3, TNPO1, DHX29, TPR, IPO7, MDM2, DCAF1, MYO1D, KRT8, TM7SF3, CDYL, KDELR1, H2AZ2, PPP2R5E, MAP1B, NFATC3, BFAR, PHACTR2,
TRAPPC8, N4BP2L2, CNOT4, SH3GL3, FGD6, LOC112694756, EIF3A, RPS2, CLASP1, PAN3, ZNF292, FAM216A, GAB2, TAGLN2, CFH, DPP8, FBXW11, IPO9, TSC22D2, ITCH, GSTO1, PTPN7, EXT2, ZFAND6, HERC1,
PHF20, CDK6, SORT1, TNIK, PPP1R9B, PRKCI, CDC42SE2, ADAM17, RPL31, RORA, IL6ST, PPP1R12A, LRCH3, TPM3, NLK, R3HDM1, DHCR7, NUMB, GOLGB1, RC3H2, ZEB2, RHOH, ILRUN, TELO2, NAA15,
UBE2J2, MBOAT7, SLC35F2, PTBP3, HBG2, BAZ1B, CHST11, LYRM4, PHF3, CASS4, ANKRD17, ADAMTS3, KLHDC10, SSRP1, SSBP3, APOC1, ANO10, SUSD6, RYBP, KDM3B, SRBD1, RPS29, QTMAN, GLG1, GCLM,
CHML, PTP4A2, B4GALT5, MLEC, SPTBN2, SENP6, PRDX1, GNPAT, PRMT9, CEP192, ABCB7, MAPKAP1, SLC20A2, UBE2D3, KPNB1, FNBP4, SAMD4B, RPL28, GART, TUBB4B, USP47, AP1G1, VIM, USP15, RPL30,
SFTPA2, EEF2, RPL11, SMIM44, ETFA, KCMF1, TEAD1, RNF38, TNRC6A, TMBIM6, FBXO11, PHF6, MAN1A1, TES, DNAH14, HNRNPM, TMEM87A, KAT6B, FDPS, LPIN1, CD44, PDE3B, SSR3, NDUFS4, GNAQ,
WDR33, MYH9, TNFAIP8, ARID1B, METTL8, PRKCA, FLT1, UBAP2L, UQCRH, RPL19, UBR5, SOS1, AAGAB, CRADD, CCNY, PBK, PPM1H, UBA6, KHDC4, ZC3H4, H1-10, BMP2K, GNB1

Gene list: K562 ABT-737 10NM 24H
